# Promethazine-2.3 mg/kg in Saline-Rat-Liver-0.25d

Organism: Rattus norvegicus
Source: Enrichr library DrugMatrix
Set type: genes differentially expressed in rat or human cells and tissues after a compound
Resource: https://ntp.niehs.nih.gov/drugmatrix/

Up-regulated or higher (281):
A2m Aadat Abcb11 Acaa1b Acadl Acly Acox1 Acp2 Acss2 Acta2 Adh1c Adtrp Agt Ak3 Akap4 Akr1a1 Akr1c14 Alas2 Aldh6a1 Amfr Ang Apcs Apoa1 Apoc1 Arf4
Arg1 As3mt Asgr1 Tat Atp2b1 Atp5f1c Atp5mc1 Atp5mf Atp5po Avpr1a Bach1 C10h5orf15 C17h6orf62-ps1 C1s C3 C4bpb Ca3 Canx Ccdc47 Ccl22 Cdh1 Cdv3l1 Cfi Cfl1 Chdh
Chpt1 Cideb Cldn3 Clta Cltc Comt Cp Cpn1 Cxcl1 Cxxc5 Cyb5a Cyp1a2 Cyp2e1 Cyp3a23-3a1 Cyp51 Cyp7a1 Dazap1 Ddx6 Decr1 Desi2 Dgat2 Dio1 Dnajc3 Ebpl Eci3
Eef1g Eef2 Ehhadh Eif3h Eif4a1 Eif5b-ps1 Enpp3 Esd Etfb Fabp1 Fabp7 Fads1 Fads2 Fah Fam162a Fbp1 Fbxw5 Fetub Fgb Fmo3 Fmo5 Fth1 Gabarap Galnt2 Gc
Gch1 Gda Gdi2 Gk Glul Gstm1 Gsta3 Gys2 Hdip1 Herpud1 Hhex Hmgb1 Hmgcr Hmgcs1 Hmgn1 Hp Hspa5 Hspa8 Icam1 Idi1 Il6r Immt Irak1 Irf2bpl Itih4 Ivns1abp
Kcnb1 Kdelr1 Kdelr2 Lamp2 Lamtor2 Lcat Lipc Lrpprc Lyve1 Manf Mfsd2a Mif Mpp1 Mrfap1 Mrpl27 Mrps35 Msmo1 Mtdh Mtss1 Mxd4 Myadm Myd88 Myh9 Ndfip1 Ndufa3
Ndufb5 Ndufs2 Ndufv2 Nfib Nherf1 Ninj1 Nipsnap3a Nit2 Nme2 Nop53 Npm1 Nsdhl Nt5e Nudt4 Nupr1 Oaf Os9 Osbpl9 Otc P4hb Pah Paics Park7 Pcbp1 Pdia3
Pdlim1 Pdpk1 Pfkfb1 Pigr Plau Pon1 Pon2 Ppcs Ppm1a Ppp2r5e Prdx2 Prelid1 Prkd3 Proc Prodh1 Prph Pts Puf60 Pxmp2 Qki Qprt Rab6a Rack1 Rad23b Rbbp7
Rbm8a Retreg1 RGD1565157 RGD1565889 Rida Rmdn3 Rnase4 Rnaset2 Rnf130 Rnf139 Rpl10a Rpl18 Rpl29 Rpl32 Rpl6 Rps11 Rps3a Rps6 Rps8 Rpsa Rrbp1 Rreb1 Sc5d Sdc2 Sdf4
Sdhd Secisbp2l Selenop Sephs2 Serpina3m Slc10a1 Slc25a3 Slc37a4 Slc38a4 Slc4a4 Slc6a13 Smim14 Snrpel1 Son Spcs3 Spp2 Srd5a1 Ssr3 Stard7 Stat3 Stt3b Sult1a1 Sult2a1 Sypl1 Taldo1
Tfrc Tgoln2 Tm9sf2 Tmbim6 Tmcc2 Tmed2 Tmem150a Tmem176a Tmem183a Tmem248 Tollip Tpt1 Tram1 Tsc22d1 Ugp2 Ugt2b15 Upb1 Uqcrc2 Uqcrh Vdac3 Vegfa Vmp1 Vtn Wbp1l Wbp2
Wsb2 Yars1 Ybx1 Ybx3 Zc3h15-ps3

Down-regulated or lower (319):
Aadac, Aamdc, Abcc2, Acaa2, Acadm, Acads, Acadvl, Acox2, Acsl1, Acsl4, Actl6a, Adhfe1, Adipor2, Adora3, Ahcy, Aif1, Akr1d1, Akr7a3, Alad, Alb, Aldh3a2, Amacr, Anapc11, Ap2m1, Apoa2,
Apoa5, Apoe, Araf, Arf5, Atp5mc2, Atp5mc3, Atp5pb, Baat, Babam2, Banf1, Bckdhb, Bkgd, Bola1, Bsg, Btf3, C13h1orf115, C18h18orf32, Cbr4, Ccl6, Cd14, Cd1d1, Cd302, Cd63, Cd99l2, Cdc42,
Cdo1, Ces1c, CES5, Churc1, Cib1, Cib2, Cisd1, Clec4f, Clic2, Clk4, Clns1a, Clpx, Clu, Cmbl, Cmpk1, Cnppd1, Cops4, Cops9, Cox14, Cox19, Cpb2, Crem, Csad, Cstb, Cth,
Ctsf, Cul3, Cxcl12, Cyp2a2, Cyp2c11, Cyp2c22, Cyp2c6, Cyp2f4, Dctpp1, Ddc, Depp1, Dmac1, Dnajc15, Dnase1l3, Dnpep, Dram2, Dus1l, Echdc2, Echs1, Egfr, Eif2s1, Emc10, Erlin1, Fahd2a, Fbxo9,
Fcf1, Fcna, Fmo1, Ftcd, G0s2, G6pc1, Gbe1, Gldc, Glod5, Gls2, Glyatl2, Gnb1, Gnmt, Grhpr, Grpel1, Gsta2, Gstp1, Gstt3, Gucy1b2, H1f0, Haao, Hacl1, Hao2, Higd2a, Hmga2,
Hpn, Hrg, Hsd17b2, Hsd17b6, HSD3B, Hspe1, Ibsp, Inhbe, Inmt, Irf9, Isca2, Isoc2b, Itih3, Itpa, Kansl1l, Kat2b, Kcna2, Khk, Kynu, Lage3, Ldha, Lias, LOC120101643, Lsr, Ltap1,
Lypla2, Map2k5, Masp2, Mat1a, Mat2b, Mbl1, Mcee, Mgat1, Mgmt, Mgst1, Mpc1, Mrpl14, Mrpl15, Mrpl16, Mrpl17, Mrpl28, Mrpl9, Mrps12, Mrps23, Mrps25, Mrps33, Mrps5, Mrps7, Msrb1, Mst1,
Nae1, Naxd, Naxe, Ncl-ps1, Ndufa5, Ndufb11, Ndufb8, Ndufs7, Nedd8, Nfe2l2, Nipsnap1, Nlgn2, Nme3, Npc2, Nptxr, Nr1h4, Nrep, Orm1, Osgin1, Pabir1, Papss2, Pccb, Pck1, Pdcd6ip, Pdia5,
Pecr, Pemt, Pfdn1, Pfdn5, Pgrmc1, Phb2, Phpt1, Pitpnb, Plrg1, Pmpca, Pmvk, Pnrc1, Polr2g, Pop5, Popdc2, Ppa1, Prdx1, Prdx4, Prps1, Psma5, Psma6, Psmb10, Psmb3, Psmb7, Psme1,
Psmg1, Pttg1ip, Rab11a, Rab38, Ran, Rarres2, Rbis, Rbp1, Retsat, Rexo2, RGD1564906, Rnf10, Rnh1, Rnls, Rpl12, Rpl23, Rpl39, Rps10, Rps15, Rps19, Rps20, RT1-Da, S100a16, Samm50, Sar1b,
Scp2, Sdf2l1, Sdhb, Sds, Selenof, Selenow, Serp1, Serpina10, Serpina3c, Serpind1, Sert1, Sft2d1, Slc22a18, Slc22a7, Slc25a20, Slc38a3, Slc66a2, Slco2b1, Slpi, Smad5, Snw1, Srrm2, Ssna1, Stac3, Stard10,
Stmp1, Sub1, SULT1C1, Sult1e1, Swi5, Tacr1, Taf11, Tbca, Tcp1, Thap3, Thnsl2, Timm10, Timm23, Tmed9, Tmem14c, Tmem218, Tmem223, Tmem256, Tmem50a, Tnfrsf9, Tpd52l2, Trap1, Tspan12, Tst, Txn1,
Txnip, Tyrobp, Ube2b, Ube2l6, Ubl4a, Unc50, Uqcc2, Use1, Usp18, Uxt, Vdac2, Vps25, Vps29, Vrk3, Wdr83os, Wfdc2, Yipf1, Yrdc, Zfand6
